Set: ranitidine-5425
Species: Homo sapiens
Database: Harmonizome dataset CMAP Signatures of Differentially Expressed Genes for Small Molecules
Set type: small molecule perturbation
Association: gene-small molecule associations by differential expression of gene following small molecule perturbation
Measurement: gene expression by microarray

Increased expression (97):
ABCA7 ABCB8 ACSBG1 ADGB AIF1 ALOX5AP AMOT ANKRD34C AP5Z1 ATP8A2 BAZ1B C1orf54 CCR7 CD1A CDK6 CLTB COL1A1 CTIF CXCR4 CYP2C9 CYP4F3 DMPK EMID1 EXT1 FBXL7
FCGR2C FMO5 FOXG1 FPR1 FRS3 GABRE GHRHR GJA4 GPX5 HSF4 IL11 ITPR1 JAG1 KCNAB1 KCNMA1 KCNQ3 KHSRP KIF13B KLF1 LMF2 LPAR4 LRP2 MAPK7 MATN1 MFAP5
MFSD6 MLLT1 MYCL MYL4 NKX2-5 NPY2R OBSCN OPRK1 OR1E1 PARVA PDE4A PDZD7 PIDD1 PIP5K1A PITPNM1 PITX1 PLA2G10 PLSCR4 PPP2CB RARA RBM12B RGS14 RPS6KA6 RTEL1 SARM1
SCAI SEMA3F SHANK1 SIGLEC8 SLC11A1 SLC16A3 SLC24A3 SLC7A7 SNCG SPSB3 SPTAN1 TBCD TCF12 TECPR2 TEX14 TGM2 TJAP1 TNFAIP2 TTLL5 VGLL3 ZNF280A ZNF37BP

Decreased expression (100):
- A4GALT (alpha 1,4-galactosyltransferase (P1PK blood group))
- ABHD17B (abhydrolase domain containing 17B, depalmitoylase)
- ACBD4 (acyl-CoA binding domain containing 4)
- ADCY7 (adenylate cyclase 7)
- AKR1B1 (aldo-keto reductase family 1 member B)
- ANKRD13C-DT (ANKRD13C divergent transcript)
- APBB3 (amyloid beta precursor protein binding family B member 3)
- ARHGEF17 (Rho guanine nucleotide exchange factor 17)
- ARRB1 (arrestin beta 1)
- ATF3 (activating transcription factor 3)
- B3GALT4 (beta-1,3-galactosyltransferase 4)
- B9D2 (B9 domain containing 2)
- BRIP1 (BRCA1 interacting DNA helicase 1)
- C10orf95 (chromosome 10 open reading frame 95)
- C1orf159 (chromosome 1 open reading frame 159)
- C1QTNF3 (C1q and TNF related 3)
- C5AR2 (complement C5a receptor 2)
- CABYR (calcium binding tyrosine phosphorylation regulated)
- CCDC186 (coiled-coil domain containing 186)
- CD82 (CD82 molecule)
- CEP97 (centrosomal protein 97)
- CLCF1 (cardiotrophin like cytokine factor 1)
- CLDN15 (claudin 15)
- CLSPN (claspin)
- CORT (cortistatin)
- CRABP1 (cellular retinoic acid binding protein 1)
- DBF4B (DBF4B-CDC7 kinase regulatory subunit)
- DNMT3A (DNA methyltransferase 3 alpha)
- EMSY (EMSY transcriptional repressor, BRCA2 interacting)
- EPHX2 (epoxide hydrolase 2)
- FGL1 (fibrinogen like 1)
- FOLR1 (folate receptor alpha)
- GLRA1 (glycine receptor alpha 1)
- GMPR (guanosine monophosphate reductase)
- GRB7 (growth factor receptor bound protein 7)
- H2AC14 (H2A clustered histone 14)
- IDI2-AS1 (IDI2 antisense RNA 1)
- INKA2 (inka box actin regulator 2)
- KANSL1L (KAT8 regulatory NSL complex subunit 1 like)
- KCNK12 (potassium two pore domain channel subfamily K member 12)
- KDM5C (lysine demethylase 5C)
- KPNA5 (karyopherin subunit alpha 5)
- LOC100286895 (cell division cycle 27 homolog pseudogene)
- LSM14B (LSM family member 14B)
- MAP3K2 (mitogen-activated protein kinase kinase kinase 2)
- MAST3 (microtubule associated serine/threonine kinase 3)
- MBTPS2 (membrane bound transcription factor peptidase, site 2)
- MEFV (MEFV innate immunity regulator, pyrin)
- MOCS3 (molybdenum cofactor synthesis 3)
- MRPS18C (mitochondrial ribosomal protein S18C)
- MTNAP1 (mitochondrial nucleoid associated protein 1)
- NDE1 (nudE neurodevelopment protein 1)
- NOD1 (nucleotide binding oligomerization domain containing 1)
- NOL10 (nucleolar protein 10)
- NPFFR1 (neuropeptide FF receptor 1)
- NPIPB3 (nuclear pore complex interacting protein family member B3)
- NT5C (5', 3'-nucleotidase, cytosolic)
- OXTR (oxytocin receptor)
- PALS2 (protein associated with LIN7 2, MAGUK p55 family member)
- PARD6B (par-6 family cell polarity regulator beta)
- PLCXD1 (phosphatidylinositol specific phospholipase C X domain containing 1)
- POLH (DNA polymerase eta)
- PRKCE (protein kinase C epsilon)
- PRR4 (proline rich 4)
- PRRG2 (proline rich and Gla domain 2)
- RAB30 (RAB30, member RAS oncogene family)
- RAB3D (RAB3D, member RAS oncogene family)
- RNF126P1 (ring finger protein 126 pseudogene 1)
- RPGRIP1L (RPGRIP1 like)
- S100A4 (S100 calcium binding protein A4)
- SEMA4A (semaphorin 4A)
- SIRAL2 (SIR2 antiphage like 2)
- SIX1 (SIX homeobox 1)
- SKI (SKI proto-oncogene)
- SLC12A9 (solute carrier family 12 member 9)
- SLC39A7 (solute carrier family 39 member 7)
- SPRYD7 (SPRY domain containing 7)
- SRBD1 (S1 RNA binding domain 1)
- SRD5A3 (steroid 5 alpha-reductase 3)
- SSBP3 (single stranded DNA binding protein 3)
- ST3GAL5 (ST3 beta-galactoside alpha-2,3-sialyltransferase 5)
- STARD5 (StAR related lipid transfer domain containing 5)
- STEAP1 (STEAP family member 1)
- STRA6 (signaling receptor and transporter of retinol STRA6)
- SUV39H2 (SUV39H2 histone lysine methyltransferase)
- TAF4B (TATA-box binding protein associated factor 4b)
- TCTN1 (tectonic family member 1)
- TET3 (tet methylcytosine dioxygenase 3)
- TGFBI (transforming growth factor beta induced)
- TNFRSF14 (TNF receptor superfamily member 14)
- TRAIP (TRAF interacting protein)
- TRIM36 (tripartite motif containing 36)
- TRIM5 (tripartite motif containing 5)
- TUBG2 (tubulin gamma 2)
- VEGFC (vascular endothelial growth factor C)
- ZBTB6 (zinc finger and BTB domain containing 6)
- ZNF141 (zinc finger protein 141)
- ZNF205 (zinc finger protein 205)
- ZNF480 (zinc finger protein 480)
- ZNF701 (zinc finger protein 701)
